Organism: Homo sapiens
Source: Enrichr library RummaGEO DrugPerturbations 2025
Set type: genes differentially expressed after treatment with a drug or compound
Resource: https://rummageo.com/

Up-regulated or higher (594):
AAK1 AARS1 ABHD4 ABI1 ABLIM1 ABRACL ACD ACSL1 ADGRF4 ADGRG6 AFDN AFTPH AGBL5 AGO2 AGR2 AGTRAP AMOTL1 AMTN AMZ1 ANKRD65 ANKS1A ANO1 ANOS1 ANXA3 ANXA4
AP1B1 AP2A2 AP3S1 APH1A APMAP APOBEC3B APOL6 ARAP2 ARFGEF1 ARHGAP32 ARHGEF11 ARHGEF35 ARHGEF5 ASAH1 ASAP1 ATP2A2 ATP8B1 ATRAID ATXN10 AURKB B4GALT1 BACC1 BACE2 BAHD1 BANF1
BCL11A BCL2L1 BCL7A BEND7 BEX4 BIRC5 BLTP3A BLVRB BMF BTBD3 BTBD7 BTG1 BTG2 C19orf12 C4orf33 CACHD1 CACNB3 CACNG4 CAMSAP2 CANT1 CARD6 CARMIL1 CAV1 CAV2 CCDC186
CCDC97 CCNDBP1 CCNK CD109 CD59 CDA CDH13 CDH24 CECR2 CEP104 CHD8 CHRAC1 CHST15 CLCA4 CLCN7 CLDN1 CLDN7 CLIC1 CLIC5 CLSTN1 CNTN5 CORO2A COX7A2L CPA4 CPPED1
CRIP3 CRISPLD1 CSTPP1 CT45A10 CT83 CTBP2 CTDNEP1 CTDSPL CTSA CTSH CXCL16 CYB5D2 CYBC1 CYBRD1 CYFIP1 CYP27C1 CYP2B6 DAAM1 DAB2 DAD1 DAGLB DDB2 DDX47 DECR1 DEDD
DERA DGKA DHRS1 DHRS7 DKK1 DMKN DNAAF5 DNAJB1 DNAJB11 DNMT3B DPP3 DPRX DPY30 DUOXA1 DUSP11 EFNB2 EHHADH EIF1 EIF2AK1 EIF4EBP2 ELOF1 EMC4 EMP1 EPB41L1 EPCAM
EPHB2 ERP44 ESRP1 ETS1 ETS2 ETV6 EXOC6B EYA3 EZR FAM114A1 FAM168A FAM50B FARS2 FCHSD2 FGFBP1 FGFR4 FLRT2 FOXJ2 FOXM1 FOXN1 FOXN3 FOXO1 FSTL1 FUCA1 FUT8
FZR1 GABARAP GALM GAMT GFUS GGCX GGH GJB4 GLRB GLYAT GMDS GNA12 GNB1 GORASP1 GPNMB GPR87 GPRC5A GPRC5B GRID1 GRK6 GRTP1 GSTP1 GTF2F1 H2AC6 H2BC5
H2BC9 H3-3B H4C15 HADHA HAND1 HERC6 HERPUD1 HFE HGSNAT HID1 HLA-A HLA-DMA HLA-F HMCES HOXA13 HOXB13 HOXD1 HOXD10 HOXD13 HOXD8 HPS1 HSPA5 HTATIP2 IFIT1 IGF2BP2
IGFL1 IGSF8 ILRUN INAVA IQCJ-SCHIP1 ITGB8 ITPKC JAGN1 JOSD1 JPT2 KCMF1 KCTD21 KDM1A KDM2A KDM5A KHDRBS1 KHSRP KIAA0040 KIAA0319 KIAA0930 KIAA1671 KIF13A KIF3C KLF10 KLF5
KLHL13 KLHL22 KLHL24 KLHL36 KLK8 KMT2B KREMEN1 KRT1 KRT15 LAMA4 LARP4B LGALS9C LGMN LHX5 LITAF LMAN2L LMBRD1 LMX1B LOC102724023 LOC102724428 LPCAT2 LRATD2 LRCH1 LRCH3 LYN
LYRM4 MAB21L1 MAG MAGEA3 MAGEA4 MAGEA6 MAGED2 MALL MANSC1 MAP3K3 MAPK1 MAPK13 MAPRE3 MARCHF6 MARCHF8 MBNL3 MBOAT1 MBTPS1 MCC MCM5 MECOM MED13L MEGF9 MEST MFAP1
MFSD6 MMEL1 MMP15 MMUT MORC2 MPG MRPL43 MRPL49 MSL2 MTMR3 MTOR MYH10 MYH8 MYL12B MYL6 MYO6 MYOF NAV2 NBR1 NCK2 NCOA2 NCOR1 NDFIP2 NDUFB4 NFE2L2
NGB NIBAN1 NID1 NID2 NIPAL2 NLRP2B NOL7 NOTCH2NLB NPC2 NPTXR NRBP1 NRM NSD3 OLFM4 OLFML2A OLR1 OPTN OSR2 OST4 OSTF1 P2RY2 PABPC4L PACSIN1 PACSIN3 PALLD
PAQR7 PARD3 PARVA PBX1 PCDHA11 PCDHA12 PCDHA13 PCIF1 PCK2 PCNX3 PDE4DIP PDIA3 PDIA6 PELI3 PELP1 PEPD PFKFB3 PGAP6 PGRMC2 PHGDH PHLDB2 PIAS1 PICALM PITPNM3 PITX2
PKP1 PLA2G2A PLAG1 PLBD1 PLCD1 PLEKHA2 PLEKHF2 PLEKHM1 PLPBP PLPP2 PLS3 PNKD POU2AF3 PPARA PPM1A PPM1B PPP1R11 PPP1R18 PPP2R3A PRAME PRCP PRKCA PROSER1 PRR14 PRRG4
PRSS23 PTGES PTK2 PTK6 PTPRK PTTG1IP PUM1 PXDC1 PXDN RAB2A RAB40B RAB5A RAB5B RAB6A RAB6D RALB RANGAP1 RASSF3 RBM23 RBMS2 RELA RER1 RHOBTB3 RHOV RIPK1
RNASE1 RNF168 RNF169 RNF182 RNF217 RNF39 RPL11 RPL35A RPL7 RPN1 RPS25 RPUSD3 RRAS2 RRP7A RSL24D1 RTL10 S100A10 S100A2 SACK1A SACK1B SACK1G SAGE1 SALL3 SAMD9L SAV1
SCEL SDC3 SEPTIN10 SERINC1 SERINC2 SERINC5 SERP1 SERPINB6 SERPINB7 SF1 SF3B2 SGPL1 SLC12A7 SLC16A2 SLC20A2 SLC29A3 SLC35E2B SLC37A1 SLC39A2 SLC3A2 SLC44A2 SLC44A3 SLC52A2 SLITRK6 SMARCA1
SMG6 SMURF2 SNAP29 SNCA SNX17 SNX3 SNX7 SORT1 SOS1 SOS2 SOWAHB SP100 SPAST SPATS2L SPCS2 SPECC1 SPECC1L SPESP1 SPPL3 SPRR1B SPRR3 SPTLC3 SRP14 SRP68 SSU72
ST6GALNAC1 STARD10 STARD13 STK38 STMN1 STX5 SULT4A1 SUMF1 SUN1 SWAP70 SYNGR2 SYTL3 TACC1 TALDO1 TBC1D8 TBL3 TCF19 TDRP TENM1 TES TET3 TFAP2A TFG TGFBI TGIF1
TIAM2 TIMP3 TK1 TLR2 TM9SF2 TMCC1 TMEM117 TMEM127 TMEM14B TMEM14C TMEM214 TMEM254 TMEM71 TNFAIP8 TNFSF10 TNKS2 TOR1AIP2 TP53INP1 TP53TG3F TPD52L1 TPRG1L TPX2 TRAF6 TRIM16 TRIM44
TRIM59 TRIO TSKU TSPAN13 TSPAN5 TTC38 TUFT1 UBE2G1 UBE2H UBE4B UBL3 UBN1 UBQLN4 UGT1A6 UPK3BL1 USP43 USP5 USP6NL VANGL1 VARS1 VGLL1 VILL VPS13D VPS4B WASF2
WDR72 WNK1 WWP2 YIPF3 YPEL5 ZBTB12 ZC3H18 ZDHHC5 ZFAND5 ZFHX4 ZFP36 ZIC1 ZNF318 ZNF324 ZNF446 ZNF584 ZNF606 ZNF704 ZNF804A

Down-regulated or lower (336):
SEMA3A, STC1, BAZ1B, PAQR3, PHF21A, QPRT, C1orf216, UHRF2, TBCA, DNMBP, GNL3, TM4SF1, DNAJB6, CNTN6, PRSS21, S1PR3, NES, ZCCHC24, ELL2, ZP4, PHC2, PDP2, WASF3, IKBIP, VOPP1,
CNIH3, AHCYL2, FSAF1, DDX51, TMX3, ATP5F1A, NDUFAF5, FKBP10, GFI1, GABRA4, SERPINB1, RORB, PROCR, ITGBL1, ZNF175, TMT1B, MAP3K20, SERP2, GSPT2, PDE12, FAM216B, FOXL1, CNTF, LIMCH1, MPZ,
BDKRB2, REXO2, ERMP1, CYB5B, CLDN10, SH3BP2, STYXL2, MRPS5, FGFR1, UQCRH, NVL, SLC25A37, GRAMD1B, PPIE, WDR12, MYBPH, SLCO4A1, TRIB2, UBFD1, DDX11, GRPEL1, SEC61G, GATAD1, CUL1, CCNL1,
CPE, MRGBP, ABCC4, DTX3, TSPAN3, TSHZ2, ASPH, DUSP6, QSOX2, NDC1, LUM, ACAD8, NUP210, ARMC9, FBXO22, LYPLAL1, DTWD1, ANP32A, RNF24, RAI14, DPYSL3, ZNF22, CALB2, TBC1D20, CBFB,
SERPINB9, P4HA1, RPL29, ITPR1, NOL8, HEATR3, IFI16, CDCA2, NRP2, CLMP, ACSL4, PPIH, APOC1, ZNF320, WIPF1, MUSK, UNC13B, ARRB1, ZPR1, TXNL4B, ING5, CDKN2A, STMN3, LIF, TNFRSF10B,
SNRPF, PFKM, TMEM100, BCAR3, ARIH2, CENPV, PRUNE2, PRMT6, SLC46A2, NAP1L4, SOCS6, KIAA0232, ZNF283, MICU3, DNAJC1, CHSY1, CNKSR3, RPS6KA6, DUSP12, CD177, DIXDC1, RBM19, ZC3HAV1L, TRAP1, GOLM1,
LGALS12, CTSC, RNASEH1, CNST, ANAPC5, SKIC8, PCDH7, GULP1, ZMYND8, RPUSD4, MYOM3, SLC17A9, LTA4H, TRPS1, AIDA, CD58, BST2, NUP205, RUVBL2, CYSTM1, ADAM22, VEGFA, TNPO3, CMTM3, TMEM150A,
ZNF300, RRP9, CSNK2A2, SERPINE1, MDN1, ZFP82, ASIC2, NOP56, DPYD, TNFRSF11B, ARFGEF2, MYRF, PRKCA, RASGRF2, RBM20, S100PBP, WDR35, NCKIPSD, SINHCAF, CHCHD4, MTFMT, EID1, WDR55, ITGA2, NACA,
MACF1, TAF1A, GLMN, PRSS58, LMBR1, OSMR, ZBTB18, RBM3, ERRFI1, EOLA2, HOOK2, P3H1, F2R, ETV5, GSTO2, LAMB1, CCNH, DCBLD2, SNRPB, NR2F1, PXYLP1, PHLDA1, DPY19L1, SERPINE2, ENPP3,
HS6ST3, RPS6KA3, EME1, AK2, WDCP, FGFR1OP2, ST3GAL5, EPDR1, VCL, SH2B3, FERMT2, EPHB6, PRICKLE2, ANKRD52, ST3GAL2, STK17A, STRADB, ULK3, HLA-DRB5, EIF2B3, MCM7, LYAR, CCDC51, EEF1B2, ARPP21,
NEK9, EDEM3, GPCPD1, DHRS2, DDX10, RAD54L2, CLEC1B, PM20D1, TFPI, SPRY1, CUL4B, RHEB, NOB1, SNRPE, FOXRED1, ENTR1, EEIG2, ADCY8, SNX30, RFX8, HAS2, TOP1, ABCA1, GNG11, ATP5F1B,
MRC2, ADGRL2, GTF2H2C, DHX34, SPRY2, COQ9, PRG2, RPL9, KNTC1, DACT2, PEG10, RAB24, DPF3, CLDN12, ALDOC, IFNGR2, DOCK7, GRB10, SLC6A6, DDX27, TPM2, BMERB1, DCP1A, DGKE, DYNC2I1,
UNC13A, JRKL, LPIN1, NDUFA13, AIFM1, CZIB, CA12, TBL1X, ADGRE2, STX2, PDCD1, UGGT1, CORO2B, ANXA10, PAEP, TMEM233, RGS2, PHKA1, STX1A, PDHB, CDKN2B, NAAA, SLC5A3, NOM1, PRPF38A,
SF3A3, SCD, VPS35L, WDR3, SMIM24, CRAT, ELP6, PSD3, ESYT2, PCMTD2, SRSF6

Gene list: GSE202434,GSE202438 7 V 11 TALAZOPARIB HUMAN
Study: GSE202434, GSE202438
